# CPC017 MCF7 24H-trichostatin a-10.0

Organism: Homo sapiens
Source: Enrichr library LINCS L1000 Chem Pert
Set type: genes differentially expressed after treatment with a drug or compound
Resource: https://clue.io/

Up-regulated or higher (276):
SPP1 HAB1 APIP IL1R1 NSG2 PMVK CDC20 CRYGC ZNF586 ACOX3 APBB2 PRAMEF11 FAM53C RELB BIRC2 DCTD ITGA2 CCDC144A CDK13 ADAM17 TAF1A KCNF1 AKAP17A ARHGAP28 GTF2H3
MCOLN1 COPS8 CFH DCUN1D4 HCG4B DLGAP1 DTL CRH GRK6 H2BC4 CASQ2 RIPOR1 NOTCH1 AOX1 C2CD2L ACAT2 PTPN12 RASA1 FAM174C CDKN2D GP9 MPIG6B CNPPD1 CCNA1 DMTN
PAGR1 ZWILCH PPP2R3B CARD8 AKR1C3 DRD1 CHIT1 DDX52 AKT1 CAPN1 HS2ST1 NFKB2 RAP2A BBX DPT FAM168B ADARB1 MCUR1 TIMP2 DKFZP434A062 APOE NPAS1 TEDC2 CRYGB LIMCH1
ADSL NOX4 KRAS LIG3 DNMT3L CMPK1 RAB3GAP2 PTK2B CXCL10 KAZALD1 MPC2 AKR1C2 IQGAP1 ZNF91 NR2F6 FZR1 RAB5A ALAS1 IGF1R APOOL ACO2 C1QA LST1 BATF EN2
GRM1 NOX5 CPNE3 CD3E CEP68 MLF1 CXCR6 ATP13A1 ENSA ACAD8 CCKBR CALU CCL18 PATJ ACAA2 MIA2 PNP ARHGDIA CA12 NFIB CTSS NUP62 AVP ZNF862 FRS2
COPS7B EPHA3 TBC1D1 ITGB4 TRIM2 ANGPTL2 CYP39A1 AMDHD2 ANKRA2 GSC2 ZNF492 EIF3B ETV2 FBXO24 IFT122 LINC00115 FSHR TLCD3A CACNA1F KAZN TDRD3 ELP4 PLPBP ABCB6 ACADL
DBH DYRK2 GADD45A LHCGR PLS1 CREG1 EI24 DSTNP2 FSHB ISG20L2 EPS8L1 BMAL1 BCL7C RAD50 STUM GUCY1B2 ATP6V0A2 CRISP1 ENDOU CCT6A CEP85 CLU TMEM156 CD300A PID1
PRAMEF12 KRT5 MARF1 DKK3 TLR5 LAMA1 VWA7 NEU2 CLPX DAPK1 KDM6A CBFA2T2 MAPKBP1 CTNNA1 KAT2B NOP14-AS1 CCND2 ADAM22 P2RX5 C14orf93 COL1A1 PRPF18 ADCYAP1 MDH1 CDKN2A
ATP6V0A1 PPP1R3D RMC1 ZWINT ABAT DPM2 PACSIN3 EP400 ABCC3 ADAM23 C1QB LAMA3 CA5BP1 GK CCL19 CHD5 GTF2E2 HMGXB4 NAXD KAT8 BHMT2 CLASP2 KCNA3 GNAI2 ACOT9
SLC17A7 DST SNX6 IGF2R GNG12 ABCC6 BEST2 FKBP3 FAS GALR2 PTGES BAP1 BTN2A2 POU3F2 PPP6R1 MRPL12 CREBL2 GUCY1B1 COL18A1 RRAGA NFKBIA OGFRL1 PTPRF DR1 CPNE6
CCNA2 CACNA1D HLA-F-AS1 ANXA9 TAF7L ARID1A PKP3 BDH2 BRMS1 AURKA DSG2 FYN VCAM1 ABCF3 ERBB3 PRRC2A C2CD3 DHRS12 EDEM3 GNAI3 COCH CDS2 PROM1 ARID4B CAMK2B
EID1

Down-regulated or lower (239):
HHEX, ATP2C1, HLTF, FAM13A, PLK1, ALDOC, DEGS1, HMG20B, CADM4, ATP5MG, EIF4A1, NPAS2, CBX3, GPR65, CRYBB1, C2, WIPF2, LINC01565, CYB5B, ACO2, ARAP2, HADH, P2RY13, GLOD4, FERMT2,
ARHGAP25, ZNHIT1, DUS1L, CDC14A, UBE3C, FBN1, FKBP1A, TAF6, CCHCR1, CHD3, DSCC1, NRAS, BAZ2A, BCL6, CIRBP, DUSP4, CYLD, COPB2, ATP2A3, NUSAP1, SLC25A46, MTDH, ZNF839, UTP25, RAB3GAP1,
DKK3, EIF2AK1, ZP2, HLF, BLK, AP3S2, CLTB, CD207, PRR15L, MACF1, EFCAB14, JMJD6, KBTBD2, GLRX3, AMD1, ZYX, BICD2, CYP1A1, ZPBP, NR3C1, FBXO11, DBP, EPS8L3, NELFB, ZNF84,
ELK4, ZNHIT3, USP14, CSPG5, DNAJC6, ASB1, ZNRF4, FBXO42, NOSIP, AFF1, ADCY1, KRT8P12, PRDX6, DNAJC4, MOG, ARID4B, FOXD2, POLR1HASP, DPP6, EBP, POLD4, HILPDA, APAF1, ADK, URI1,
ATP5PB, GPR161, CLEC4M, EED, FBLN2, ZZEF1, CROCC, CALML3, CALM1, CGA, ZC2HC1C, TOP2A, BLCAP, UBE2L6, AARSD1, ELAVL1, CSNK2A1, ASB8, CCNH, CTRL, CTNND1, ASAH1, ZRSR2, DSP, OXCT1,
SHB, VAV3, CD244, AOPEP, MNAT1, POU2F1, GGCX, GPR25, CAPN2, B3GALT1, COL19A1, EPB41L1, TUBB6, DDX43, ZSCAN16, ARHGAP35, CLCA1, EIF4G1, ZNHIT2, CAPZB, GAPDH, BMP7, SMNDC1, AGK, CLINT1,
GNPAT, CCZ1, ADD3, CASP10, CTTN, CCNT2, ASMT, ACTR5, LRCH1, BMP5, CPS1-IT1, ZMYM2, ATXN7L1, TCERG1, ZSCAN12, BMP4, CXCR1, CES3, JPT2, PXMP2, CRYZ, ARL6IP4, CCDC93, GFI1B, COL5A1,
EDA, COA1, POLG2, ELMO1, OXA1L, TMCO1, DIPK2B, KNG1, GCNT1, ATP6V1D, BTN3A1, DAXX, CDKL5, EVI2B, AKAP13, STAT5B, ZNF79, RAC2, ZNHIT6, DGCR6L, INTS15, GUCY1A2, EPO, DTX3, ARHGEF12,
ATP9A, POP4, CASP1, TRAPPC6A, ZNF783, ACTR2, ZNF93, SYNE2, DMP1, ADGRE3, DNAJA2, COBLL1, FRZB, FRMPD1, PUM2, DUSP3, CD3G, IFNA2, FGFR2, MYL9, HLA-DRA, AASDHPPT, CCL18, DIMT1, FZD1,
BAHD1, CD4, RFX5, CABIN1, GORASP2, ADSL, HLA-DMA, GABRR2, NCK2, DNAH17, HEATR1, ADCY2, FBRS, FUBP1
